Organism: Homo sapiens
Source: Harmonizome dataset Tahoe Therapeutics Tahoe 100M Perturbation Atlas
Set type: drug perturbation
Association: gene-drug perturbation associations by differential expression of gene following drug perturbation
Measurement: gene expression by RNA-seq

Increased expression (100):
FN1 PM20D1 EEF2 HSP90AA1 PDLIM5 KYNU COL8A1 MCL1 SPTBN1 LOC112694756 GAPDH SMOC1 DYNC1H1 ATP2B1 HERC4 PITPNC1 ADARB2 SMAD2 ABL2 RAB3B GRAMD1B IGFBP3 PKM SH3KBP1 ESYT2
FMNL2 SOD2 FLNB FLNA VIM HSP90AB1 DST CTIF EEF1A1 MAML3 NCOR2 ZSWIM6 LDHA TBXT SQSTM1 ENO1 POTEF FTH1 HDAC4 SFTPA2 TNFAIP3 SLC2A3 NR3C1 SLC2A13 INTS6
MSN GPRC5A SRRM2 FNDC3A RABGEF1 P4HB MAP7 PTPN14 ASPH NFAT5 FAT1 MYH9 COL5A2 STC1 CREB3L2 GNPDA1 HSPD1 SPTAN1 DOCK4 HIVEP2 EZR AKAP12 BZW1 CSRP1 IL6
AUTS2 NCAM1 ITPK1 OGDH TOP2A MACF1 TPM3 BMP6 CENPF CHL1 CD44 EGR1 FAM107B TGFBR1 PLEKHA5 PLEC HSPA8 APLP2 PHLDA1 RAD51B OXSR1 ITPRID2 PSD3 TOB1 STAT3

Decreased expression (100):
PDE4D HSPA5 MDM2 CYP1B1 TMSB10 TPT1 PDE3A NALF1 NAMPT PCBP3 TM4SF1 RPS24 PLCB1 RBMS3 RPLP1 RPS6 RPL35A RBM39 RPL26 SLC7A2 RPS19 EFNA5 PTMA SMYD3 SEMA3A
ADAMTS6 RPL12 RPL36A WSB1 NCKAP5 NRCAM RPL34 RPS21 NAP1L1 AGFG1 CDH11 TFPI2 BCAS3 S100A6 SRPK2 RPL36 SPOCK1 ZC3HAV1 NUCKS1 TAF1D GOLGA4 RPL23 RPL38 RTN4 CDH13
RPL31 SOX4 KIAA0825 HNRNPH1 ADGRD1 FTL RPL9 CD55 PBX1 OGA SCN3A TXNRD1 RPS12 RPS3 ARID4B RPL19 NCAM2 RASSF8 RPL37A DPP10 PRRC2C RPS13 PNISR MAP4K4 GADD45A
RPL37 HIF1A USP3 PRKD3 EIF1 RPLP2 PTGR1 ANK3 GNAS RPL35 CMSS1 RPL13A NPEPPS EIF5B LSAMP SAR1A SPAG9 RPS27 SLC25A37 BMERB1 POU2F1 RPS16 ADGRB3 TFPI MON2

Set: Amsacrine_NCI-H460
Amsacrine perturbation in NCI-H460 cell line (Tahoe Therapeutics)
